ACTR1B
Homo sapiens, CM4AI KOLF21J CRISPRi Gene Perturbation Atlas, Harmonizome

Up-regulated genes (203):
LAMP3, ADH1A, ASGR2, C17orf114, MAGEB17, DCAF4L1, SLC1A2, LTF, INSIG2, PCDHB4, PKP1, MPP4, SOAT2, TMEM191B, H1-8, GFRA3, AIM2, KCND3, UBE2U, LAMTOR2, PLA2G6, RAB44, C6orf58, TMEM87B, NPPA,
PODNL1, LHFPL7, DMP1, CPED1, ZNF467, BSX, THAP10, CAPS, ACVRL1, PGM5, SELENOP, CCDC190, ZNF525, CCDC175, CAPNS2, IL21R, ALB, INSM1, FEV, C3AR1, MUC7, RPL9, NPRL2, MS4A10, MZT2A,
MGAM2, FAHD2B, GABRB1, CRYGB, SLC24A2, CCNI2, DLL4, WFDC11, GDF6, GP1BB, PHC1, POLN, GBP6, NRN1, POU2AF1, IGFL3, THEM5, SLC24A1, TENM1, MAB21L1, MTF2, GTF2E1, FGF7, FAM209A, OR52P1,
EBF3, HDC, ISL1, FNDC8, KHDC1L, TDRD1, DBH, SEL1L2, FAM186A, ENTPD3, TMEM200A, B3GNT8, OR7A17, PRR20G, RBBP8, ALK, PET100, DFFA, PPP1R3G, PROB1, DEFB131A, REN, TMEM45B, MOBP, CCL17,
IRX4, OR52N4, SLC6A12, APOL3, CHRNB4, C2CD4B, F2RL2, PCDHGA11, C2CD4A, CSF3R, PCDHGC3, RGCC, ZBTB8B, SYTL4, HMGCLL1, PCDHB11, GPR179, MYPN, XKR3, CYP26B1, C3orf22, AOC1, C7orf78, HAS1, LOC107986837,
PCDHAC1, RNASE13, CLCNKB, MTREX, TPPP3, SAMD15, PRR18, OR52E4, KIFC2, SLC35G2, OR5V1, STRN, GCLM, H2BC8, LLPH, KRT3, ESPNL, MYOC, LAPTM5, VCX3B, PIK3C2G, SKI, LRRIQ3, PCSK1N, CABCOCO1,
OGFOD2, SFXN3, C1QL2, KLK14, PSME3IP1, ART4, SMIM26, SLC5A8, PCDHGB4, WNT2B, TRPV5, RBM6, HCRTR2, UGT2B17, CECR2, VSIG10, RAB27B, HIC1, BMP3, CCR3, PENK, ITIH2, FCN3, ENC1, CRYGA,
PCDHGB3, HNF1A, TP63, DNA2, OR5B3, TRAPPC12, AMBN, FAM163A, LAMP5, MFAP3, DNAH12, PMP2, TRPC7, MAGI1, CPNE4, ZACN, HTD2, PRELID2, CHD1, ZNF446, GRIFIN, MARK1, PRR33, MROH6, OSTN,
COX8C, KLLN, INHBB
